Rb1 Rb1Δs Δs Seq GSE62040 1
Mus musculus, Enrichr library RNAseq Automatic GEO Signatures Mouse

Study: GSE62040
Set type: genes differentially expressed between conditions of a GEO RNA-seq study

Up-regulated or higher (250):
Cacna2d3 Col15a1 Plod1 Cavin3 Fancc Sdc4 Armc6 Cav3 Lrp4 Trabd2b Smad6 Tmem40 Ephx2 Cdh13 Selenbp1 Mmp23 Dclk1 Ece2 Vps37d Kcnip3 Pcp4l1 Arsi Suds3 Cxcl1 Syne3
Clec11a Stmn2 Entpd4b Pdgfrl Prrx2 Sh3rf2 Syt3 Ech1 Npdc1 Gstt1 Gm16867 Gsta4 Lhx2 Ssh3 Spr Rgs3 Gm8113 Slc16a3 Ugt1a6a Foxs1 Ldaf1 L1cam Cd82 Adamtsl4 Ecrg4
Mmp3 Ocel1 H2-DMa Acads Sys1 Krt19 Tm4sf1 Tpi1 Timp1 Fam117a Lpin3 Htra3 Maged2 Rap1gap2 Fmod Plpp2 Tnfsf11 Zfp747l1 Hopx Ly6a H2-DMb1 Fbxo17 Cnn1 Ube2m Vill
Gamt Copz2 Ttc9 Ngfr Sqor Ccn5 Cdsn Slc4a8 Sod3 Nmnat2 Ephb6 Cryl1 Rplp0 Camk1 Tnfaip8l3 Eif3i Upk3b Cpxm1 Ndnf Slc39a1 Id3 Clec14a Gdf15 Btd Gm21451
Slc14a2 Ly6c1 Rarres1 Hoxa11 Entpd4 Glb1l Evx2 Hspa8 Rab3d Ubac2 Gmppb Mgp Lrrc32 Msln Pygl Ppp1ca Tspan15 Nrn1 Scand1 Smarcd3 Slc16a9 Lrrn4 Zcchc18 Rac3 Cd200
Nptx2 Armh4 Penk Mapk13 Gas2 Ramp2 Jcad Trim47 Plce1 Rspo2 A4galt Mfap5 Lmo1 Jmjd8 Apln Col5a3 C1qtnf1 Sncg Lrrc75b Nsmf Arsj Rex1bd Hoxa10 Scara3 Ciapin1
Pcdhga3 Cx3cl1 Pknox2 Cxcl5 D630003M21Rik Fzd1 Gm9903 Sardh Eno1 Gpc1 Tspo Hoxd13 Slc14a1 S100a4 St3gal4 Slc29a1 S100a16 Fam167a Them6 Efna1 Galnt10 Uchl1 Pnma2 Gchfr Naga
Cyp7b1 Slc24a3 Mapk12 Hoxd12 Fbxo2 Fxyd1 Zfyve19 Ift140 Tmem26 Mgst3 Serhl Stub1 Ldha Hoxd11 Snta1 Mmp19 Cbr3 Rtl3 Cd9 Cacna1h Itih2 Chst7 Ahcyl Pik3ip1 Fahd2a
Srgap3 Hand2 Igfbp4 Islr Prelp Nell2 Crabp2 Meox2 Aldh1a7 Hoxa13 Comp Prom1 Serpinb1a Chrd Pdlim4 Rarres2 Adcy5 Adamts3 Tmc6 Eln Ecm1 Gale Tbx4 Cbr2 Coq8a
Hdhd3 Dipk1b Pcdhgb2 Apol6 Gmds Galk1 C1qtnf5 Arpin Fcgrt Itm2a Cadm3 Ifi27 Slc16a2 Gldn Kdelr3 Mecom Cxcl15 Bsg P2rx6 Gper1 Slc26a7 Arhgef19 Crlf1 Ccdc8 Vwa1

Down-regulated or lower (250):
5730507C01Rik, Abcg1, Acap2, Acsl4, Adam22, Adamts9, Adcy1, Adgre5, Afdn, Ahcy, Akap11, Akap12, Ammecr1, Ankrd1, Ankrd26, Ano3, Apc, Arhgap5, Arid3a, Arl5b, Asah1, Bnc1, Aspn, AW549877, Bach1,
Bbx, Bmp2k, Bmp3, Bmpr2, Bod1l, Brd10, C77370, Cadm1, Camsap2, Capza1-ps1, Casp8ap2, Ccdc186, Ccdc50, Ccn4, Cd40, Cdh4, Celf2, Cep170, Cep250, Cers6, Cfap43, Clstn2, Cnr1, Col4a5, Col7a1,
Cpne3, Ctla2a, Cttnbp2nl, Cul4b, Cwc22, Cxadr, Ddr2, Ddx3x, Dennd4a, Dkk2, Dmrt2, Dock11, E130308A19Rik, Eda2r, Eif2s3x, Eif3a, Eif3j1, Elovl6, Epb41l4a, Epha3, Epha4, Etaa1, Etl4, F2r, Fam107b,
Fat3, Fhip2b, Flrt2, Flt1, Fmr1, Fnip1, Foxj3, Fxr1, Gabpa, Gabra4, Gabrb1, Galnt17, Gask1b, Gcc2, Glce, Gm12663, Gm15459, GM20425, Gm2223, Gm28230, Gm3055, Gm5641, Gm8730, Gm9625, Gng2,
Golga4, Gpbp1, Gpr149, Gpr176, Grip1, Gsto1, H2af-ps2, Haus3, Heg1, Hells, Hivep1, Cpd, Hs3st5, Hspa12a, Hspa4l, Htr1b, Igf1, Inpp1, Isoc1, Itga4, Itsn2, Jade1, Jmjd1c, Jmjd7, Kat6a,
Kcnab1, Kcnb2, Kcnd2, Kdm6a, Krt20, Lmo7, Loxl2, Lpl, Lrrn1, Luc7l3, Map3k20, Mbtps2, Med13, Megf10, Meis2, mt-Atp6, Mtus1, Nanp, Ncam1, Nedd1, Nek1, Nfia, Nhsl1, Nhsl2, Nipbl,
Npm1, Ntn4, Nufip2, Pakap, Pank3, Pcdh11x, Pcmtd1, Pde10a, Pdzd8, Peg3, Phf20l1, Phf3, Phyhip, Pitpnc1, Pkd2l2, Plagl1, Plcl1, Polr1f, Postn, Ppp2r3a, Prkce, Prl3a1, Prpf40a, Prrc2c, Prrg4,
Psd3, Ptbp3, Ptgs2, Ptn, Ptprb, Ptprz1, Rab30, Rabep1, Rai14, Ralgps2, Rasa1, Rb1, Rbm27, Rbms1, Rbms3, Resf1, Rlim, Rnf26rt, Rps3a2, Rps3a3, Rras2, Samd4, Samd8, Sema3e, Sema5a,
Setd2, Setx, Sh3bgrl, Skil, Slc18a2, Slc22a23, Smarca5, Smc3, Smc4, Smim10l1, Snx30, Socs4, Sorl1, Sos1, Sox11, Spta1, Ston1, Stox2, Strn, Tanc2, Tank, Polk, Tgfbr1, Tjp1, Tmed5,
Tmem204, Tmem252, Tmtc3, Tnfrsf10b, Tpr, Uba6, Ugcg, Uggt2, Usp25, Usp9x, Vcan, Vgll3, Wnt11, Wwc2, Wwp1, Ythdf3, Zbtb18, Zbtb37, Zdbf2, Zfp268, Zfp281, Zfp462, Zfp655, Zfp97, Zfpm2
